Organism: Homo sapiens
Source: Enrichr library LINCS L1000 Chem Pert
Set type: genes differentially expressed after treatment with a drug or compound
Resource: https://clue.io/

Up-regulated or higher (118):
- TBC1D1 (TBC1 domain family member 1)
- TCP10L3 (t-complex 10 like 3 (pseudogene))
- PEX1 (peroxisomal biogenesis factor 1)
- DEFB126 (defensin beta 126)
- DUT (deoxyuridine triphosphatase)
- MAPRE3 (microtubule associated protein RP/EB family member 3)
- ABHD2 (abhydrolase domain containing 2, acylglycerol lipase)
- PKP3 (plakophilin 3)
- CSGALNACT2 (chondroitin sulfate N-acetylgalactosaminyltransferase 2)
- DUSP4 (dual specificity phosphatase 4)
- APOE (apolipoprotein E)
- GRM4 (glutamate metabotropic receptor 4)
- DST (dystonin)
- BTN3A2 (butyrophilin subfamily 3 member A2)
- ZNF586 (zinc finger protein 586)
- COPB2 (coat protein complex I subunit beta 2)
- GRM7 (glutamate metabotropic receptor 7)
- GPATCH3 (G-patch domain containing 3)
- GNB1 (G protein subunit beta 1)
- ALDH9A1 (aldehyde dehydrogenase 9 family member A1)
- FOSL2 (FOS like 2, AP-1 transcription factor subunit)
- PSME2 (proteasome activator subunit 2)
- COQ8A (coenzyme Q8A)
- NPAS1 (neuronal PAS domain protein 1)
- EPS8L1 (EPS8 signaling adaptor L1)
- VCAM1 (vascular cell adhesion molecule 1)
- OXCT1 (3-oxoacid CoA-transferase 1)
- PRKCQ (protein kinase C theta)
- CYTH1 (cytohesin 1)
- BSPRY (B-box and SPRY domain containing)
- APPBP2 (amyloid beta precursor protein binding protein 2)
- ADAP1 (ArfGAP with dual PH domains 1)
- EHD2 (EH domain containing 2)
- G6PC2 (glucose-6-phosphatase catalytic subunit 2)
- CLEC1B (C-type lectin domain family 1 member B)
- BBLN (bublin coiled coil protein)
- ITGB4 (integrin subunit beta 4)
- EID1 (EP300 interacting inhibitor of differentiation 1)
- VAPB (VAMP associated protein B and C)
- BTF3P11 (basic transcription factor 3 pseudogene 11)
- CCT6A (chaperonin containing TCP1 subunit 6A)
- ALPG (alkaline phosphatase, germ cell)
- PHGDH (phosphoglycerate dehydrogenase)
- KRT5 (keratin 5)
- GOLGA1 (golgin A1)
- HIGD1B (HIG1 hypoxia inducible domain family member 1B)
- POLR2I (RNA polymerase II subunit I)
- RETSAT (retinol saturase)
- GNAT1 (G protein subunit alpha transducin 1)
- CYP1A2 (cytochrome P450 family 1 subfamily A member 2)
- HNF4A (hepatocyte nuclear factor 4 alpha)
- AURKA (aurora kinase A)
- SPRED2 (sprouty related EVH1 domain containing 2)
- ARMC8 (armadillo repeat containing 8)
- KAT8 (lysine acetyltransferase 8)
- FBXO24 (F-box protein 24)
- MCOLN1 (mucolipin TRP cation channel 1)
- TPI1 (triosephosphate isomerase 1)
- ATP2A3 (ATPase sarcoplasmic/endoplasmic reticulum Ca2+ transporting 3)
- GNAQ (G protein subunit alpha q)
- TMEM160 (transmembrane protein 160)
- TG (thyroglobulin)
- CD47 (CD47 molecule)
- PSORS1C2 (psoriasis susceptibility 1 candidate 2)
- KRT31 (keratin 31)
- HSPH1 (heat shock protein family H (Hsp110) member 1)
- HERC5 (HECT and RLD domain containing E3 ubiquitin protein ligase 5)
- DDX19A (DEAD-box helicase 19A)
- NCR1 (natural cytotoxicity triggering receptor 1)
- FZR1 (fizzy and cell division cycle 20 related 1)
- MTF2 (metal response element binding transcription factor 2)
- ASGR1 (asialoglycoprotein receptor 1)
- ACTB (actin beta)
- CHST3 (carbohydrate sulfotransferase 3)
- ZWINT (ZW10 interacting kinetochore protein)
- DICER1 (dicer 1, ribonuclease III)
- NREP (neuronal regeneration related protein)
- DCTN5 (dynactin subunit 5)
- JAK3 (Janus kinase 3)
- ANKRD27 (ankyrin repeat domain 27)
- POU5F1P4 (POU class 5 homeobox 1 pseudogene 4)
- CCNC (cyclin C)
- CLPTM1 (CLPTM1 regulator of GABA type A receptor forward trafficking)
- MTA1 (metastasis associated 1)
- CST8 (cystatin 8)
- RPN1 (ribophorin I)
- IL16 (interleukin 16)
- ITGB5 (integrin subunit beta 5)
- INTS9 (integrator complex subunit 9)
- ATP5PO (ATP synthase peripheral stalk subunit OSCP)
- GPER1 (G protein-coupled estrogen receptor 1)
- ZWILCH (zwilch kinetochore protein)
- NUDT7 (nudix hydrolase 7)
- ITGBL1 (integrin subunit beta like 1)
- COPS8 (COP9 signalosome subunit 8)
- ALDOA (aldolase, fructose-bisphosphate A)
- TFDP1 (transcription factor Dp-1)
- NPM3 (nucleophosmin/nucleoplasmin 3)
- C1QB (complement C1q B chain)
- UBE3B (ubiquitin protein ligase E3B)
- PCM1 (pericentriolar material 1)
- CD33 (CD33 molecule)
- PTGES (prostaglandin E synthase)
- FZD9 (frizzled class receptor 9)
- SUGCT (succinyl-CoA:glutarate-CoA transferase)
- ZXDC (ZXD family zinc finger C)
- QTRT2 (queuine tRNA-ribosyltransferase accessory subunit 2)
- C1QA (complement C1q A chain)
- IGHM (immunoglobulin heavy constant mu)
- ACOX1 (acyl-CoA oxidase 1)
- MELK (maternal embryonic leucine zipper kinase)
- UBE2L6 (ubiquitin conjugating enzyme E2 L6)
- ZXDB (zinc finger X-linked duplicated B)
- COA1 (cytochrome c oxidase assembly factor 1)
- AGGF1 (angiogenic factor with G-patch and FHA domains 1)
- CAPN1 (calpain 1)
- KCNK10 (potassium two pore domain channel subfamily K member 10)
- ARHGEF6 (Rac/Cdc42 guanine nucleotide exchange factor 6)

Down-regulated or lower (226):
AAGAB, AASS, ABCA6, ABCB6, ABCC3, ACSBG1, ACTB, ACTG1, ADAMTS7, ADAR, ADCK2, ADCY2, ADSL, AGAP2, AGTR1, AGTR2, AKR1B1, AKR1C3, AKT1, ALDH3A2, ALPL, AMDHD2, ANKRA2, ANXA11, AP1M2,
AP3D1, APC, APC2, AQP1, AQP7, ARFIP1, ARHGAP32, ARHGAP33, ARHGAP35, ARID5B, ARL4D, ASB9, ATG10, ATP2C1, ATP4A, ATP5MJ, ATP6V1D, ATXN2L, ATXN3, BAG4, BCLAF1, BCR, BIN1, BLZF1, BNC2,
BRS3, BTBD3, BTC, BTN2A2, C11orf71, C2, CACNA1I, CALU, CAPG, CARMIL1, CARTPT, CCDC15, CCDC59, CCDC81, CCL11, CCL5, CCNG2, CD36, CD47, CD7, CDC23, CDC40, CDC42EP4, CDK13, CDK5RAP3,
CDK8, CDKN2D, CEBPD, CENPS, CEP72, CFLAR, CHD7, CHP2, CHPF2, CHRNA3, CHRNA4, CHRNA9, CHRNG, CIZ1, CLDN18, CLDN7, CLEC7A, CLN8, CNMD, CNPY2, COL4A3, COMMD8, CPN2, CPNE6, CREB1,
CTDP1, CTDSP1, CTTN, CYP4A11, DDR1, DDX31, DGCR11, DKK3, DLG1, DNAH6, DOC2B, DOCK6, DOCK9, DPT, DRAM1, DUSP22, EHMT1, EIF3M, EIF5A, ENDOU, EPS8L2, ESRRA, ESS2, ETF1, EZH2,
F11R, FAM149B1, FAM153A, FAM193A, FBN1, FCGR2C, FGF2, FGF5, FN1, FNDC4, FXR1, GADD45B, GGA1, GH1, GNA11, GPR65, GRB10, GRN, GTF2E2, HBB, HCN2, HEBP1, HLA-DMA, HOMER2, HS3ST1,
HSPG2, IGF2BP2, IHH, IL27RA, KCTD14, KCTD5, KNL1, KXD1, LAMB4, LDB3, LDHC, LGR5, LHFPL6, MAPKAPK2, ME2, MISP, MPP3, MRPL15, MSH6, MYO10, N4BP2L2-IT2, NALF2, NOSIP, NPAT, NQO1,
NQO2, NSG1, NUBP2, NUP133, OGFRL1, PLP1, PLXNA1, PODXL, POLR1HASP, PPARG, PPP1R14B, PPP2R5D, PRCP, PRPF18, PSMD9, PTGES, PTPN1, PXN, RFC2, RFX5, RPL18, RPP38, SH3BP5, SKIC2, SLC22A1,
SLC25A5, SLC30A10, SLC5A6, SMNDC1, SNHG20, SORBS3, SOX11, SPAG7, SSTR3, STK38, TAF1A, TJP1, TP53BP2, UBE3C, UGCG, UTP25, XBP1, ZNF839, ZNF93, ZNHIT1, ZPBP, ZRSR2, ZSCAN12, ZSCAN16, ZYX,
ZZEF1

Gene list: CPC006 HA1E 24H-geldanamycin-10.0
